Organism: Homo sapiens
Source: Harmonizome dataset NIBR DRUG-seq U2OS MoA Box Gene Expression Profiles
Set type: drug perturbation
Association: gene-drug perturbation associations by differential expression of gene following drug perturbation
Measurement: gene expression by RNA-seq

Increased expression (35):
- FAU (FAU ubiquitin like and ribosomal protein S30 fusion)
- RPS14 (ribosomal protein S14)
- RPLP1 (ribosomal protein lateral stalk subunit P1)
- RPS29 (ribosomal protein S29)
- S100A2 (S100 calcium binding protein A2)
- RPL37A (ribosomal protein L37a)
- RPL38 (ribosomal protein L38)
- C19orf33 (chromosome 19 open reading frame 33)
- RPS27 (ribosomal protein S27)
- MYL12B (myosin light chain 12B)
- RPS19 (ribosomal protein S19)
- RPL35A (ribosomal protein L35a)
- MT1E (metallothionein 1E)
- NDUFA9 (NADH:ubiquinone oxidoreductase subunit A9)
- RPL18A (ribosomal protein L18a)
- NDUFA11 (NADH:ubiquinone oxidoreductase subunit A11)
- LGALS1 (galectin 1)
- RPS21 (ribosomal protein S21)
- ROMO1 (reactive oxygen species modulator 1)
- MRPL52 (mitochondrial ribosomal protein L52)
- RPS15 (ribosomal protein S15)
- COX8A (cytochrome c oxidase subunit 8A)
- UQCR10 (ubiquinol-cytochrome c reductase, complex III subunit X)
- RPS10 (ribosomal protein S10)
- COX6B1 (cytochrome c oxidase subunit 6B1)
- ATP5F1E (ATP synthase F1 subunit epsilon)
- SNRPD2 (small nuclear ribonucleoprotein D2 polypeptide)
- PTCD1 (pentatricopeptide repeat domain 1)
- UQCR11 (ubiquinol-cytochrome c reductase, complex III subunit XI)
- RPL18 (ribosomal protein L18)
- POLR2L (RNA polymerase II, I and III subunit L)
- UBC (ubiquitin C)
- SHISA2 (shisa family member 2)
- PSMB6 (proteasome 20S subunit beta 6)
- PSMB3 (proteasome 20S subunit beta 3)

Decreased expression (6):
- MYL6 (myosin light chain 6)
- PKM (pyruvate kinase M1/2)
- NFKBIA (NFKB inhibitor alpha)
- N4BP1 (NEDD4 binding protein 1)
- DHRS2 (dehydrogenase/reductase 2)
- TLN1 (talin 1)

Gene list: AE-28-IQ88_0.01uM
Dose=0.01uM, Lificiguat, Apoptosis Inhibitors;Angiogenesis Inhibitors;Hypoxia Inducible Factor 1-alpha (HIF-1alpha) Inhibitors;Guanylate Cyclase Activators targeting GUCY1B2, GUCY1A2, GUCY1A1, GUCY1B1, STAT2 (Novartis, 5712)
Link: https://pubchem.ncbi.nlm.nih.gov/compound/5712
